Organism: Homo sapiens
Source: Harmonizome dataset Tahoe Therapeutics Tahoe 100M Perturbation Atlas
Set type: drug perturbation
Association: gene-drug perturbation associations by differential expression of gene following drug perturbation
Measurement: gene expression by RNA-seq

Increased expression (100):
- HSP90B1 (heat shock protein 90 beta family member 1)
- GAPDH (glyceraldehyde-3-phosphate dehydrogenase)
- GBE1 (1,4-alpha-glucan branching enzyme 1)
- P4HB (prolyl 4-hydroxylase subunit beta)
- PABPC1 (poly(A) binding protein cytoplasmic 1)
- HSPA5 (heat shock protein family A (Hsp70) member 5)
- CANX (calnexin)
- MCL1 (MCL1 apoptosis regulator, BCL2 family member)
- APLP2 (amyloid beta precursor like protein 2)
- INTS6 (integrator complex subunit 6)
- EGR1 (early growth response 1)
- AKAP9 (A-kinase anchoring protein 9)
- PCBP2 (poly(rC) binding protein 2)
- RABGEF1 (RAB guanine nucleotide exchange factor 1)
- LOC112694756 (uncharaterized LOC112694756)
- TTC3 (tetratricopeptide repeat domain 3)
- GOLGA4 (golgin A4)
- SQSTM1 (sequestosome 1)
- SEC31A (SEC31 homolog A, COPII component)
- PRELID2 (PRELI domain containing 2)
- SPTAN1 (spectrin alpha, non-erythrocytic 1)
- ARIH1 (ariadne RBR E3 ubiquitin protein ligase 1)
- HYOU1 (hypoxia up-regulated 1)
- PDXDC1 (pyridoxal dependent decarboxylase domain containing 1)
- KDM4C (lysine demethylase 4C)
- CRIM1 (cysteine rich transmembrane BMP regulator 1)
- LRRC23 (leucine rich repeat containing 23)
- HSP90AB1 (heat shock protein 90 alpha family class B member 1)
- GFPT1 (glutamine--fructose-6-phosphate transaminase 1)
- ZSWIM6 (zinc finger SWIM-type containing 6)
- TXNRD1 (thioredoxin reductase 1)
- BNIP3L (BCL2 interacting protein 3 like)
- ITGA2 (integrin subunit alpha 2)
- HDLBP (high density lipoprotein binding protein)
- JUN (Jun proto-oncogene, AP-1 transcription factor subunit)
- PICALM (phosphatidylinositol binding clathrin assembly protein)
- COG6 (component of oligomeric golgi complex 6)
- SEC24D (SEC24 homolog D, COPII component)
- EEF1A1 (eukaryotic translation elongation factor 1 alpha 1)
- FNDC3B (fibronectin type III domain containing 3B)
- TJP1 (tight junction protein 1)
- AP3B1 (adaptor related protein complex 3 subunit beta 1)
- SON (SON DNA and RNA binding protein)
- EEF2 (eukaryotic translation elongation factor 2)
- HERPUD1 (homocysteine inducible ER protein with ubiquitin like domain 1)
- VMP1 (vacuole membrane protein 1)
- RIOK3 (RIO kinase 3)
- TMF1 (TATA element modulatory factor 1)
- RAB7A (RAB7A, member RAS oncogene family)
- GOLGB1 (golgin B1)
- SEC24A (SEC24 homolog A, COPII component)
- HIVEP2 (HIVEP zinc finger 2)
- KTN1 (kinectin 1)
- LRBA (LPS responsive beige-like anchor protein)
- DNAJC3 (DnaJ heat shock protein family (Hsp40) member C3)
- PDIA3 (protein disulfide isomerase family A member 3)
- EIF2AK1 (eukaryotic translation initiation factor 2 alpha kinase 1)
- SPTY2D1 (SPT2 chromatin protein domain containing 1)
- ZCCHC7 (zinc finger CCHC-type containing 7)
- SLC7A11 (solute carrier family 7 member 11)
- BIRC3 (baculoviral IAP repeat containing 3)
- SEPTIN2 (septin 2)
- BBS9 (Bardet-Biedl syndrome 9)
- FOS (Fos proto-oncogene, AP-1 transcription factor subunit)
- PPP1R15A (protein phosphatase 1 regulatory subunit 15A)
- CTNNB1 (catenin beta 1)
- CPEB3 (cytoplasmic polyadenylation element binding protein 3)
- BIRC6 (baculoviral IAP repeat containing 6)
- RSRP1 (arginine and serine rich protein 1)
- ARL5B (ARF like GTPase 5B)
- EIF1 (eukaryotic translation initiation factor 1)
- PDIA4 (protein disulfide isomerase family A member 4)
- RBPJ (recombination signal binding protein for immunoglobulin kappa J region)
- ASNS (asparagine synthetase (glutamine-hydrolyzing))
- POU2F2 (POU class 2 homeobox 2)
- HNRNPC (heterogeneous nuclear ribonucleoprotein C)
- TNFRSF10B (TNF receptor superfamily member 10b)
- HM13 (histocompatibility minor 13)
- SETX (senataxin)
- LMAN1 (lectin, mannose binding 1)
- FNIP1 (folliculin interacting protein 1)
- ITCH (itchy E3 ubiquitin protein ligase)
- RUNX1 (RUNX family transcription factor 1)
- UBN2 (ubinuclein 2)
- CEMIP2 (cell migration inducing hyaluronidase 2)
- SKP1 (S-phase kinase associated protein 1)
- SUCO (SUN domain containing ossification factor)
- CCDC186 (coiled-coil domain containing 186)
- MORF4L2 (mortality factor 4 like 2)
- HNRNPA1 (heterogeneous nuclear ribonucleoprotein A1)
- FOCAD (focadhesin)
- LDHA (lactate dehydrogenase A)
- YAP1 (Yes1 associated transcriptional regulator)
- TBC1D15 (TBC1 domain family member 15)
- UFM1 (ubiquitin fold modifier 1)
- LARGE1 (LARGE xylosyl- and glucuronyltransferase 1)
- PIK3R3 (phosphoinositide-3-kinase regulatory subunit 3)
- TLN1 (talin 1)
- TFG (trafficking from ER to golgi regulator)
- P4HA1 (prolyl 4-hydroxylase subunit alpha 1)

Decreased expression (100):
- NDRG1 (N-myc downstream regulated 1)
- PTMA (prothymosin alpha)
- FAT1 (FAT atypical cadherin 1)
- TPT1 (tumor protein, translationally-controlled 1)
- TMSB10 (thymosin beta 10)
- AHNAK (AHNAK nucleoprotein)
- SCD (stearoyl-CoA desaturase)
- MKI67 (marker of proliferation Ki-67)
- KRT18 (keratin 18)
- RPL35A (ribosomal protein L35a)
- RPL26 (ribosomal protein L26)
- TBC1D22A (TBC1 domain family member 22A)
- TOP2A (DNA topoisomerase II alpha)
- DIAPH2 (diaphanous related formin 2)
- EPCAM (epithelial cell adhesion molecule)
- HSP90AA1 (heat shock protein 90 alpha family class A member 1)
- RPL37A (ribosomal protein L37a)
- ERRFI1 (ERBB receptor feedback inhibitor 1)
- ACTN4 (actinin alpha 4)
- PKM (pyruvate kinase M1/2)
- LPP (LIM domain containing preferred translocation partner in lipoma)
- HMGA2 (high mobility group AT-hook 2)
- SMARCC1 (SWI/SNF related BAF chromatin remodeling complex subunit C1)
- KPNB1 (karyopherin subunit beta 1)
- HLA-B (major histocompatibility complex, class I, B)
- MSI2 (musashi RNA binding protein 2)
- SH3BP4 (SH3 domain binding protein 4)
- IFITM3 (interferon induced transmembrane protein 3)
- SMC4 (structural maintenance of chromosomes 4)
- ACTG1 (actin gamma 1)
- CCND1 (cyclin D1)
- WSB1 (WD repeat and SOCS box containing 1)
- RPL37 (ribosomal protein L37)
- RPS3 (ribosomal protein S3)
- LMNA (lamin A/C)
- SYNCRIP (synaptotagmin binding cytoplasmic RNA interacting protein)
- ESYT2 (extended synaptotagmin 2)
- LUC7L3 (LUC7 like 3 pre-mRNA splicing factor)
- RBM25 (RNA binding motif protein 25)
- S100A6 (S100 calcium binding protein A6)
- CD2AP (CD2 associated protein)
- TPM4 (tropomyosin 4)
- ASPM (assembly factor for spindle microtubules)
- SET (SET nuclear proto-oncogene)
- MT2A (metallothionein 2A)
- RPS6 (ribosomal protein S6)
- HNRNPH1 (heterogeneous nuclear ribonucleoprotein H1)
- CHD6 (chromodomain helicase DNA binding protein 6)
- ARMH4 (armadillo like helical domain containing 4)
- DCBLD2 (discoidin, CUB and LCCL domain containing 2)
- NCOR1 (nuclear receptor corepressor 1)
- ZMYM2 (zinc finger MYM-type containing 2)
- RAD51B (RAD51 paralog B)
- RHPN2 (rhophilin Rho GTPase binding protein 2)
- RPLP2 (ribosomal protein lateral stalk subunit P2)
- RPS27A (ribosomal protein S27a)
- PTK2 (protein tyrosine kinase 2)
- DLG1 (discs large MAGUK scaffold protein 1)
- PRRC2C (proline rich coiled-coil 2C)
- NPEPPS (aminopeptidase puromycin sensitive)
- MYH9 (myosin heavy chain 9)
- ZHX2 (zinc fingers and homeoboxes 2)
- FRAS1 (Fraser extracellular matrix complex subunit 1)
- FNBP4 (formin binding protein 4)
- GPBP1L1 (GC-rich promoter binding protein 1 like 1)
- CORO1C (coronin 1C)
- SLC25A37 (solute carrier family 25 member 37)
- CMIP (c-Maf inducing protein)
- ITGB4 (integrin subunit beta 4)
- HSPD1 (heat shock protein family D (Hsp60) member 1)
- RPL17-C18orf32 (RPL17-C18orf32 readthrough)
- S100A9 (S100 calcium binding protein A9)
- APOLD1 (apolipoprotein L domain containing 1)
- TAF15 (TATA-box binding protein associated factor 15)
- APBB2 (amyloid beta precursor protein binding family B member 2)
- CENPF (centromere protein F)
- HNRNPU (heterogeneous nuclear ribonucleoprotein U)
- KDM7A (lysine demethylase 7A)
- DENND4C (DENN domain containing 4C)
- TUBB (tubulin beta class I)
- MYL12A (myosin light chain 12A)
- ZFHX3 (zinc finger homeobox 3)
- RNF43 (ring finger protein 43)
- TCF12 (transcription factor 12)
- CLOCK (clock circadian regulator)
- GNB1 (G protein subunit beta 1)
- MXI1 (MAX interactor 1, dimerization protein)
- CD46 (CD46 molecule)
- PHLDB2 (pleckstrin homology like domain family B member 2)
- FDPS (farnesyl diphosphate synthase)
- PARP4 (poly(ADP-ribose) polymerase family member 4)
- RAD21 (RAD21 cohesin complex component)
- H1-0 (H1.0 linker histone)
- SERBP1 (SERPINE1 mRNA binding protein 1)
- SLCO1B3 (solute carrier organic anion transporter family member 1B3)
- NOP56 (NOP56 ribonucleoprotein)
- TUBA1B (tubulin alpha 1b)
- CDKAL1 (CDKAL1 threonylcarbamoyladenosine tRNA methylthiotransferase)
- ANLN (anillin, actin binding protein)
- DYNC2I1 (dynein 2 intermediate chain 1)

Gene list: ULK-101_HCT15
ULK-101 perturbation in HCT15 cell line (Tahoe Therapeutics)
